Gene set: SLC7A1
Species: Homo sapiens
Database: Harmonizome dataset LINCS L1000 CMAP CRISPR Knockout Consensus Signatures
Description: solute carrier family 7 (cationic amino acid transporter, y+ system), member 1.  (NCBI Entrez Gene Database, 6541)
Link: https://ncbi.nlm.nih.gov/gene/6541
Set type: gene perturbation
Association: gene-gene associations by differential expression of gene A following perturbation of gene B
Measurement: gene expression by L1000 assay

Increased expression (250):
S100P PCP4 BAMBI PRUNE2 ASS1 IRS2 MT1X SORBS1 PHGDH MAN1C1 CYFIP2 C1R ZBTB16 PCSK1 SNAP25 DES ADIRF NCAM1 AQP3 CEACAM5 TCN1 AGT EIF5A RHOB CFB
SCNN1A MT1G C1S NEBL MID1 KLK11 TENT5A ZHX2 PKD1P1 RNF128 UBE2L6 IGFBP5 TBL1X GATM ACTG2 LPP PPP3CA AHNAK2 TLCD3A SORD CHKB IFI44L CXADR TAOK3 PLN
GAREM1 CRISP3 TCIM MT1M MT1F TGM2 SLC24A3 DDX42 MMP7 SOCS2 MKNK2 CNN1 AHCYL1 CAST PLIN2 DDIT4 IFIT1 RREB1 PSAT1 ZMYM2 BIK CEBPB MOCOS APOD SLC1A3
STK26 TARS1 OPHN1 STOM CHGB GREM1 GALNT12 SLC7A1 RNPS1 SPOCK1 CST1 TIAM1 ENO2 ATF4 SYT1 PDE8B CACNB2 SPOCK2 MX1 HP TBXA2R TBC1D8 CA12 PLAAT3 AKAP12
ANKRD11 GPRC5A HERC6 CRK USP18 SLC6A14 CBS NPIPA1 AMDHD2 NUPR1 PBX1 TARP NID1 EPPK1 MT1H PGAM1 SETD5 ACTC1 ASNS SORL1 MS4A3 YARS1 GDF15 EGFR BAG3
FGF13 DSP CDK6 ZCCHC2 SLC12A2 TMSB15A INSR MT1HL1 LY6D ACP3 PAEP CALB1 TCTN2 BRD3 CSGALNACT1 ARHGAP6 IARS1 PTGES TNFAIP8 CTH PIAS1 OSR2 TGFBI TACC2 CSRP3
AK4 MT1E KCNMB1 ACTN1 TBX3 GOLM1 KCNJ16 ESRP1 TSPAN1 RRAGC CRABP2 TFF3 MAOB KDM5A MARF1 KHK RPL36AL HSPA5 PAN2 QDPR CYB5A MSMB DDIT3 YBX3 OAS3
ARG2 PLPP1 PCK2 CHD7 HIRA THOC2 ALDH1A3 NEFH LTF BMERB1 REG3A DEFB1 ZNF281 SEC62 CXCL5 XIC CPS1 PSCA ATF7IP KIF20A CUX1 KDM3A CXCL1 SCD5 NAA15
LMOD1 IFIT3 GNAL CSTA SMTN SET SULF1 RFC5 CHD4 CXCL2 CCNI CSDE1 C3 USP3 GARS1 PARP6 NACC2 PTEN CEACAM1 CPD STON1 DCLK1 TESC DMAC2L PDZD8
C2CD5 HECA RIPK2 TAB2 NFIB RELB DEGS1 ZNF91 GAPDH TP53BP1 RAB23 HERC5 OLFML3 HEPH SLC25A5 MSH6 SRC CXCL3 TNFRSF1A SLC7A11 ITGA5 CP PFKP LRRFIP1 CELF1

Decreased expression (248):
AKR1C3, CCDC92, EXT1, GSTM3, SGK1, VNN1, AP1S2, MEF2C, CNPY3, IL32, VAV3, SUCLA2, ANPEP, CXCL14, LGALS1, CLEC7A, SCGB2A1, PRR7, ST6GALNAC2, TBC1D9, DLK1, TBX2, IARS2, PLAT, FST,
THBS1, CDCA4, EMP3, PLEKHM1, CLIC5, CD52, MECOM, OPN3, GNAO1, RB1, FGFR3, NAV3, EFNB2, SERPINA1, SPINK2, HLA-DPA1, RNASE1, RGS4, WFDC2, EVI2A, FGL2, EIF1AY, AMPD1, ANXA5, ANXA6,
TNNI2, KLF10, ARMCX1, ACSL4, NDFIP1, AKR1C2, WLS, ATP5MJ, KRT19, ARID4A, CRIP2, PTHLH, FCGRT, FLRT3, RGL1, MCOLN1, TUBA1A, UFM1, DKK2, CKS2, SELENOP, COMMD8, CDH11, HOPX, PRKCQ,
NHS, MEIS1, ZSCAN18, FRMD4B, VPS72, NFKBIE, KRT5, OXTR, AREG, TWIST1, HDAC9, TNNC1, TAGLN2, AKR1C1, ATP10D, ANK3, GLIPR1, NCF2, HSPH1, DUSP2, RPS4Y1, ANXA2, HPGD, TMEM14B, VIM,
ANGPT1, MREG, TOMM34, PRAME, GPX3, KCTD12, CST3, DMTF1, PSMD13, MRPL19, MYL1, ANXA2P2, DPYD, LRRC17, GPC3, PGD, CD59, CYBA, TNNI1, LY75, IL13RA2, MYOM2, TIMM22, SEMA3C, MYBPC2,
FAM30A, GGH, MAMLD1, LPAR1, FAT4, FRZB, COG7, TPM3, GLA, PELI1, RTN2, BICC1, COL8A1, ESR1, CLIC2, LYN, DYNLL1, MYL2, SLC25A13, SLC4A2, PIP5K1B, KDM5D, CD151, LYPLA1, MYOT,
TMEM168, POSTN, ITGA4, HACD2, GALNT6, DPM3, CALR, TNNC2, GJA1, LTBP2, G6PD, RNH1, NDUFB7, IL2RG, TCTA, ACP5, TNFSF4, EIF3G, ACTL6A, CLEC3B, LUC7L3, FKBP14, DNTT, MYL11, SNAI2,
PLD3, EVI5, SOX17, HLA-DRA, PLLP, NES, GATA3, C4BPA, TXNIP, MYH2, TSPO, MYOZ1, TNNT3, STARD13, TTN, FBN2, ICAM2, RGS5, TXNDC9, HRAS, CD48, PRMT1, CCNE1, BEX4, ANKRD46,
MIR22HG, TMEM243, RECK, ATP8A1, H2AC6, OGFOD3, CKM, PMM2, SH3BGRL3, ATP2A1, EOLA1, GLS, PROM1, HMGCR, PHLDA2, TIMP2, POLR2L, SYNJ2, MFAP2, PCDH17, KLHDC3, DAD1, ZNHIT1, ISYNA1, PCSK1N,
ATP6V1B2, CD320, CPVL, CADM1, EOLA2, SHQ1, NDUFA5, HSD17B2, XPO7, ELN, SCGB1D2, PCDH9, MYL6B, IKBKE, ADGRL2, CD36, SCAND1, RCBTB2, UBR2, CHRNA3, LACTB2, ITGBL1, COL4A5
